Gene set: Designer Enable Clinically Relevant GSE108029 1
Species: Homo sapiens
Database: Enrichr library RNAseq Automatic GEO Signatures Human
Study: GSE108029
Set type: genes differentially expressed between conditions of a GEO RNA-seq study

Up-regulated or higher (250):
KIF21A, HTN3, SLC35G6, PPIG, SORT1, ACSBG2, SCUBE1, TEC, PFN2, C1orf167, OAT, FZD6, GLYATL1, FOXO3B, SPTBN2, TMTC1, ATRNL1, TRIM72, APP, ZNF184, SLC7A7, SP3, NTRK3, NFIA, APLP2,
MYO1H, SLC2A14, KLHL34, PCDHGB4, CTD-2514C3.1, DAPK1, TANC1, OBSL1, ZNF8-ERVK3-1, ZNF703, EPRS1, STAM, PDZD2, ZNF669, CAND1, TRGV3, EGFLAM, RECQL, PHLDB2, INA, AS3MT, ZNF10, SPIN4, SAMD14, SPATA18,
WWC1, ADCY2, PLXNA2, SDK2, PMEPA1, PIK3AP1, LRP1, TLR10, TEAD3, CEP170, TUSC3, SVEP1, DHFRP1, KLHL11, ATAD2, RP11-212D19.4, DDX46, SBF2, RPL13AP5, RCOR1, RP11-229P13.27, PKP2, QSER1, BCKDHA, ZXDA,
GPR157, ESCO2, NUDCD1, RSF1, CTD-2132N18.3, ADARB2, AJUBA, PTPRF, CNN3, AL109923.1, PARGP1, FAM47E-STBD1, KIAA1217, SORBS1, ASXL3, AMOT, WWC2, NAP1L3, TRGV5, DDX11L10, FMC1-LUC7L2, NECTIN1, SOS2, MAML3, EXOC5,
OR7E7P, NPHP3-ACAD11, ARHGAP32, FADS6, URGCP-MRPS24, ARHGAP31, SMO, CYB5D1, RP11-1035H13.3, UPF3AP2, MIS18BP1, AC007192.4, ARHGEF10, CUEDC1, PPFIA3, ISCA1P1, GLS2, SPATA17, SEC23A, TVP23C-CDRT4, FGF23, PTGS2, BZW1P2, OR2C3, TSPAN9,
NAV2, BAHCC1, MSH6, LHFPL2, ARHGAP28, PROS1, TNS2, ADAM12, HIF1A, TLR9, HNRNPUL2-BSCL2, BEX1, EFL1, BBX, RP11-175P19.2, CUX2, RP11-598P20.3, PTK7, PTPN14, ENC1, RP11-468E2.2, TNPO1, BCAR3, TNFRSF19, AC243687.1,
TBC1D16, MMRN1, KIF1A, PRSS27, LRRFIP1P1, SOWAHC, HBS1L, POC1B-GALNT4, ZNF106, AC026348.1, VAV2, OR2A7, GUSBP9, SEPTIN7, LTBP1, PEDS1-UBE2V1, ZFP91-CNTF, SULF2, SCML2, NCKAP1, ADGRA2, RP11-226E21.4, EGR3, RAB3GAP1, HEG1,
HNRNPR, RP11-15K19.2, TNS1, CDH4, PODXL, SLC43A2, FGD6, SDE2, CCPG1, BCL11A, PWP2, GBE1, CNTLN, NBEAL1, ACER2, RGL1, TNIK, IRGM, DDR1, RP11-177B4.1, METTL14, CHIT1, CTD-2140B24.4, DNM3, IL12RB2,
PCTP, MMP15, RP11-449H3.3, TRAV40, SEMA5A, GNB4, CTSL, PIK3CG, LSM12P1, MMUT, ESRP2, PLEKHA5, AC009950.1, EEF1A2, GBP6, CDRT15P14, MSX2, AP000275.65, NUDT12, LOXL1, TAF1A, SPP1, ITGA9, MAGED4B, ESF1,
AC005943.2, ARHGEF33, S100B, ZNF699, RP11-544M22.13, RAB43P1, ZKSCAN2, OSBPL11, STAT1, HMGXB4, MCM9, ZNF516, UCHL1, LRP6, USP32, KIF26B, CLEC12A, KIF3A, SEPTIN11, CLSPN, CRYBG3, FSBP, AL078584.1, DBN1, RP11-550F7.1

Down-regulated or lower (250):
ABCA7, ABCC2, AC068134.10, AC090498.1, AC112497.1, AC254560.1, ACAP3, ADAM20P1, AGAP6, AGER, AKR7A3, AL928654.7, AMY2B, ANO9, AP000347.4, APOM, ARHGAP4, ASIC3, ATP5F1D, ATP5MC1P4, AURKAP1, BAIAP2L2, BCO2, BCS1L, BMP8A,
BORCS7-ASMT, BRICD5, BSCL2, C1QTNF12, CADM4, CATIP, CATSPERH, CCDC192, CCDC88B, CCNYL2, CCR5, CD302, CDH12P2, CDK10, CDK5RAP3, CDPF1, CEMP1, CENATAC, CFAP69, CHKB, CHURC1-FNTB, CLK2, CNKSR1, CNTD1, CPT1B,
CRIPAK, CRYBB2P1, CTAGE8, CTB-134H23.3, CTC-435M10.3, CTD-2192J16.22, CTD-2369P2.10, CTD-2521M24.4, CTRL, CUZD1, CYB561D2, CYP4F35P, D2HGDH, DGAT1, DPH7, DUX4L9, EIF4EBP3, ELMO3, EME2, ENDOG, EVA1C, FAM193B, FAM24B, FAM89B, FASTK,
FBXL6, FO538757.1, GBP1P1, GDF7, GDPD5, GLI4, GLYAT, GNRHR2, GOLGA2P5, GSDMB, GTF2IP20, GUSBP5, GYG2P1, HDAC10, HEXD, HLA-G, HLA-J, HSF4, ITGB1BP2, JUND, KCNK6, KIFC2, KLHL17, KRTCAP3, LIN37,
LPAR2, LRRC23, LRRC69, LSMEM1, LTB4R, LTBP3, LY6G5B, LY6G5C, MEF2B, MIGA2, MST1L, MT-ATP6, MT-ATP8, MT-CO1, MT-CO2, MT-CO3, MT-CYB, MT-ND1, MT-ND4, MT-ND4L, MTCO1P12, MTRNR2L1, MTRNR2L11, MTRNR2L12, MTRNR2L6,
MTRNR2L8, MYL5, NDUFAF8, NEIL1, NICOL1, NME3, NOX1, NPDC1, NPEPL1, NPIPB3, NPIPB9, NSUN5P1, NSUN5P2, OSBPL7, OVGP1, PANO1, PAXX, PCYOX1L, PDZK1, PGGHG, PIDD1, PILRB, PLG, PLGLB2, PNMA3,
POLG2, PPP1R3E, PTOV1, RAB9B, RNASEH2C, RP1-130H16.18, RP11-1094M14.8, RP11-178C3.1, RP11-231C14.4, RP11-305M3.2, RP11-347C12.1, RP11-434D12.1, RP11-467H10.1, RP11-468E2.1, RP11-514P8.6, RP11-51F16.9, RP11-526D8.7, RP11-542C16.2, RP11-56B16.2, RP11-583F2.1, RP11-726G1.1, RP11-756A22.7, RP11-762I7.5, RP4-583P15.15, RP4-614O4.11,
RP4-635E18.9, RP4-777O23.3, RPL38P4, RPL7P9, RPS3AP6, RPS6KB2, RPSAP41, RRN3P1, S100P, SAP25, SAPCD1, SDR39U1, SENP3-EIF4A1, SHISAL2A, SIGIRR, SLC11A1, SLC25A34, SLC5A10, SMG1P6, SNRPEP4, SOCS1, SPACDR, SPCS2P4, SPG7, SPRN,
SRARP, ST8SIA1, STK31, STRA13, SULT1A3, SUMO2P17, SYCP3, SYNE4, SYT15, TAFAZZIN, TBC1D3L, TBX19, TCIRG1, TEN1-CDK3, TEX29, TLX2, TMEM208, TMEM86B, TNFRSF13C, TNFRSF14, TNNC1, TP53I13, TPM3P6, TREX2, TRIM60P18,
TRIM74, TSR3, TTC23, TTLL3, TYSND1, UBXN11, UTS2B, VSIG2, WASH2P, WASH3P, WASH6P, WASH7P, WNT4, XRRA1, XX-CR54.1, YPEL3, ZACN, ZC3H11D, ZFHX3, ZFTRAF1, ZFYVE21, ZMAT1, ZNF444, ZNF580, ZNF692
